Organism: Homo sapiens
Source: Enrichr library Drug Perturbations from GEO 2014
Set type: genes differentially expressed after treatment with a drug or compound
Resource: http://www.ncbi.nlm.nih.gov/geo/

Up-regulated or higher (83):
- ABTB3 (ankyrin repeat and BTB domain containing 3)
- ANK3 (ankyrin 3)
- ANKS1A (ankyrin repeat and sterile alpha motif domain containing 1A)
- AREG (amphiregulin)
- BCL2A1 (BCL2 related protein A1)
- C1orf116 (chromosome 1 open reading frame 116)
- C6orf141 (chromosome 6 open reading frame 141)
- CCND2 (cyclin D2)
- CD274 (CD274 molecule)
- CD302 (CD302 molecule)
- CDH1 (cadherin 1)
- CDK6 (cyclin dependent kinase 6)
- CLDN11 (claudin 11)
- COL13A1 (collagen type XIII alpha 1 chain)
- CRYBG1 (crystallin beta-gamma domain containing 1)
- CST6 (cystatin E/M)
- DKK3 (dickkopf Wnt signaling pathway inhibitor 3)
- DUSP6 (dual specificity phosphatase 6)
- EGR1 (early growth response 1)
- EMP1 (epithelial membrane protein 1)
- EPCAM (epithelial cell adhesion molecule)
- ERAP2 (endoplasmic reticulum aminopeptidase 2)
- ESRP1 (epithelial splicing regulatory protein 1)
- F13A1 (coagulation factor XIII A chain)
- F2RL1 (F2R like trypsin receptor 1)
- FGFBP1 (fibroblast growth factor binding protein 1)
- FHL2 (four and a half LIM domains 2)
- FRMD4A (FERM domain containing 4A)
- G0S2 (G0/G1 switch 2)
- GALNT3 (polypeptide N-acetylgalactosaminyltransferase 3)
- GALNT6 (polypeptide N-acetylgalactosaminyltransferase 6)
- GBP3 (guanylate binding protein 3)
- GJA1 (gap junction protein alpha 1)
- GJB2 (gap junction protein beta 2)
- GOLT1A (golgi transport 1A)
- GPR87 (G protein-coupled receptor 87)
- HAS3 (hyaluronan synthase 3)
- HMGA2 (high mobility group AT-hook 2)
- HSPA1A (heat shock protein family A (Hsp70) member 1A)
- ITGB2-AS1 (ITGB2 antisense RNA 1)
- ITGBL1 (integrin subunit beta like 1)
- JPH1 (junctophilin 1)
- KCNMA1 (potassium calcium-activated channel subfamily M alpha 1)
- KRT19 (keratin 19)
- L3MBTL4 (L3MBTL histone methyl-lysine binding protein 4)
- LAMC2 (laminin subunit gamma 2)
- LETM2 (leucine zipper and EF-hand containing transmembrane protein 2)
- LINC00673 (long independently transcribed non-coding RNA 673)
- LOC100288985
- LOC100292909
- LOC100506377
- MAP7 (microtubule associated protein 7)
- MTUS1 (microtubule associated scaffold protein 1)
- MYEOV (myeloma overexpressed)
- MYO10 (myosin X)
- NMRAL2P (NmrA like redox sensor 2, pseudogene)
- PADI2 (peptidyl arginine deiminase 2)
- PBX1 (PBX homeobox 1)
- PEAR1 (platelet endothelial aggregation receptor 1)
- PKP2 (plakophilin 2)
- PLAU (plasminogen activator, urokinase)
- PLPP4 (phospholipid phosphatase 4)
- PSMB9 (proteasome 20S subunit beta 9)
- PXDN (peroxidasin)
- QSOX1 (quiescin sulfhydryl oxidase 1)
- RAB38 (RAB38, member RAS oncogene family)
- RNF128 (ring finger protein 128)
- SAMD9 (sterile alpha motif domain containing 9)
- SCEL (sciellin)
- SERPINA1 (serpin family A member 1)
- SLC1A3 (solute carrier family 1 member 3)
- SPINT1 (serine peptidase inhibitor, Kunitz type 1)
- SPNS2 (SPNS lysolipid transporter 2, sphingosine-1-phosphate)
- STC1 (stanniocalcin 1)
- STK31 (serine/threonine kinase 31)
- SYTL2 (synaptotagmin like 2)
- TACSTD2 (tumor associated calcium signal transducer 2)
- TMCC3 (transmembrane and coiled-coil domain family 3)
- TMEM156 (transmembrane protein 156)
- TNC (tenascin C)
- TRIM2 (tripartite motif containing 2)
- VAMP8 (vesicle associated membrane protein 8)
- ZBED2 (zinc finger BED-type containing 2)

Down-regulated or lower (113):
- ABAT (4-aminobutyrate aminotransferase)
- ACKR3 (atypical chemokine receptor 3)
- ADGRG2 (adhesion G protein-coupled receptor G2)
- ADM (adrenomedullin)
- AKR1C1 (aldo-keto reductase family 1 member C1)
- AKR1C2 (aldo-keto reductase family 1 member C2)
- ALPP (alkaline phosphatase, placental)
- ANKRD1 (ankyrin repeat domain 1)
- ANTXR1 (ANTXR cell adhesion molecule 1)
- AOPEP (aminopeptidase O (putative))
- APBB3 (amyloid beta precursor protein binding family B member 3)
- ARK2C (arkadia (RNF111) C-terminal like ring finger ubiquitin ligase 2C)
- BMERB1 (bMERB domain containing 1)
- C8orf44 (chromosome 8 putative open reading frame 44)
- CACNA2D1 (calcium voltage-gated channel auxiliary subunit alpha2delta 1)
- CBLB (Cbl proto-oncogene B)
- CCNG2 (cyclin G2)
- CHCHD7 (coiled-coil-helix-coiled-coil-helix domain containing 7)
- CITED2 (Cbp/p300 interacting transactivator with ED-rich tail 2)
- COL4A5 (collagen type IV alpha 5 chain)
- CYBRD1 (cytochrome b reductase 1)
- CYP24A1 (cytochrome P450 family 24 subfamily A member 1)
- CYP4F3 (cytochrome P450 family 4 subfamily F member 3)
- DAB2 (DAB adaptor protein 2)
- EPAS1 (endothelial PAS domain protein 1)
- EPB41L5 (erythrocyte membrane protein band 4.1 like 5)
- EYA4 (EYA transcriptional coactivator and phosphatase 4)
- FADS3 (fatty acid desaturase 3)
- FBLN1 (fibulin 1)
- FOXL2 (forkhead box L2)
- FRMD3 (FERM domain containing 3)
- FSTL1 (follistatin like 1)
- FXR1 (FMR1 autosomal homolog 1)
- GNAL (G protein subunit alpha L)
- GSPT2 (G1 to S phase transition 2)
- H1-2 (H1.2 linker histone, cluster member)
- H3C10 (H3 clustered histone 10)
- HTATIP2 (HIV-1 Tat interactive protein 2)
- ID2 (inhibitor of DNA binding 2)
- ID3 (inhibitor of DNA binding 3)
- IER5L (immediate early response 5 like)
- IGFBP3 (insulin like growth factor binding protein 3)
- INPP4B (inositol polyphosphate-4-phosphatase type II B)
- JMJD6 (jumonji domain containing 6, arginine demethylase and lysine hydroxylase)
- KLHL24 (kelch like family member 24)
- LIMCH1 (LIM and calponin homology domains 1)
- LOC100287572
- LOC100287628
- LOC100507303
- LOC100996592
- LOC285147
- LOC729887
- LOXL2 (lysyl oxidase like 2)
- LPAR3 (lysophosphatidic acid receptor 3)
- LRP12 (LDL receptor related protein 12)
- MATN2 (matrilin 2)
- MB (myoglobin)
- MBNL2 (muscleblind like splicing regulator 2)
- MCAM (melanoma cell adhesion molecule)
- MFSD12 (major facilitator superfamily domain containing 12)
- MLLT11 (MLLT11 transcription factor 7 cofactor)
- MMP28 (matrix metallopeptidase 28)
- MUC1 (mucin 1, cell surface associated)
- NANOS1 (nanos C2HC-type zinc finger 1)
- NCAM1 (neural cell adhesion molecule 1)
- NCOA7 (nuclear receptor coactivator 7)
- NDRG1 (N-myc downstream regulated 1)
- NID2 (nidogen 2)
- NLRP4A
- NR4A3 (nuclear receptor subfamily 4 group A member 3)
- NRDC (nardilysin convertase)
- OLFM1 (olfactomedin 1)
- PCDHB14 (protocadherin beta 14)
- PIK3C3 (phosphatidylinositol 3-kinase catalytic subunit type 3)
- PLAG1 (PLAG1 zinc finger)
- PLD1 (phospholipase D1)
- PLSCR4 (phospholipid scramblase 4)
- POLI (DNA polymerase iota)
- PRAF2 (PRA1 domain family member 2)
- PTPRJ (protein tyrosine phosphatase receptor type J)
- PTPRM (protein tyrosine phosphatase receptor type M)
- RBM24 (RNA binding motif protein 24)
- ROBO1 (roundabout guidance receptor 1)
- RORA (RAR related orphan receptor A)
- RSPO3 (R-spondin 3)
- S100A4 (S100 calcium binding protein A4)
- SCARA3 (scavenger receptor class A member 3)
- SDC2 (syndecan 2)
- SLC47A1 (solute carrier family 47 member 1)
- SLC60A1 (solute carrier family 60 member 1)
- SLCO4A1 (solute carrier organic anion transporter family member 4A1)
- SLPI (secretory leukocyte peptidase inhibitor)
- SMAD2 (SMAD family member 2)
- SMAD4 (SMAD family member 4)
- SMAD6 (SMAD family member 6)
- SYNE1 (spectrin repeat containing nuclear envelope protein 1)
- TAGLN (transgelin)
- TENM3 (teneurin transmembrane protein 3)
- TGFB2 (transforming growth factor beta 2)
- THBS1 (thrombospondin 1)
- TKTL1 (transketolase like 1)
- TLE4 (TLE family member 4, transcriptional corepressor)
- TMEM69 (transmembrane protein 69)
- TNNC1 (troponin C1, slow skeletal and cardiac type)
- TP53INP1 (tumor protein p53 inducible nuclear protein 1)
- TUB (TUB bipartite transcription factor)
- TYMSOS (TYMS opposite strand RNA)
- WFDC21P (WAP four-disulfide core domain 21, pseudogene)
- XAGE1B (X antigen family member 1B)
- ZDHHC11 (zDHHC palmitoyltransferase 11)
- ZFP42 (ZFP42 zinc finger protein)
- ZIC2 (Zic family zinc finger 2)
- ZNF704 (zinc finger protein 704)

Gene list: docetaxel homo sapiens gpl570 gse33455 chdir
Study: GSE33455
